# HAL

Organism: Homo sapiens
Source: Harmonizome dataset LINCS L1000 CMAP CRISPR Knockout Consensus Signatures
Set type: gene perturbation
Association: gene-gene associations by differential expression of gene A following perturbation of gene B
Measurement: gene expression by L1000 assay

histidine ammonia-lyase. Histidine ammonia-lyase is a cytosolic enzyme catalyzing the first reaction in histidine catabolism, the nonoxidative deamination of L-histidine to trans-urocanic acid. Histidine ammonia-lyase defects cause histidinemia which is characterized by increased histidine and histamine and decreased urocanic acid in body fluids. Several transcript variants encoding different isoforms have been found for this gene. [provided by RefSeq, Apr 2012] (NCBI Entrez Gene Database, 3034)

Increased expression (250):
MEF2C, HOPX, RPS4Y1, CIAO3, ZNF185, ID3, CD52, COCH, TACSTD2, NSDHL, RFTN1, S100A7, CCL21, ECM1, TUBA1A, BBOX1, CCL19, HPGD, KRT14, TBX2, MSLN, CSTA, ABHD2, TLCD3A, CYB5A,
RAMP1, AQP3, TMEM45A, IGFBP2, CTSH, GPX3, RRAGD, PPDPF, SSR4, ATOX1, RHCG, LXN, PDLIM2, TMX4, CLEC11A, BPIFA1, LDOC1, SFTPC, CHMP6, SPINT2, SORBS3, NETO2, SKIC8, WASHC4, DCXR,
MSMB, TCF4, SLC27A2, KLK3, DEGS1, GSTA4, TCTA, CHP1, CD79B, RGS4, MGP, ERG28, AOPEP, CD9, MME, NEBL, GPRC5A, SRGN, CYTL1, POLR2I, CETN2, S100A2, KRT15, MICAL1, LTB,
NREP, RAPSN, CD27, DPEP1, LY6D, IKBKE, MIA, PPIB, CXCL14, NUSAP1, TCL1A, CD79A, CRYBG1, CD81, SPINK2, JUP, PDZK1, NDUFA3, KRT16, NNMT, NPIPB3, PRKACB, MOXD1, SPCS3, ADH5,
TFPI, SFTPD, CCN2, EIF1AY, SFXN1, PHLDA2, ETFB, TESC, PLAT, SH3BGRL, TMED3, MDK, SDF2L1, RDH11, HMGB3, CCDC85B, NRGN, MSMO1, FZD2, TSPAN8, SPINK5, TLK2, ZNF91, GPR137B, THBS2,
SPRR2B, PLXNA1, ATP6V0D1, TGM2, CRABP2, F2R, COX6B1, GULP1, FXYD5, CALML3, TMSB15A, DDIT4, CALML5, PLEKHA5, KRT1, F12, HPCAL1, PCYOX1L, RARRES1, BHMT, NPEPL1, SPIB, DMBT1, FCMR, ZNF652,
DPYSL2, CANT1, NIT2, LIMCH1, EDN3, DUSP1, TM2D3, EMILIN1, NHS, SLURP1, ENG, KRT10, CCNB1IP1, ACAT2, FCN3, PAPSS2, TRPM4, GMFG, NAGK, COL9A3, ESD, ATP5MC2, RTL8C, BGN, FGG,
LGALS2, AMH, UBE2S, WIF1, RLIG1, MRPS11, NDRG1, LYPD3, FXYD3, HLA-DPA1, SULT2B1, LONP2, IDH2, ATP6V1F, ATP5F1E, MUC5B, TCIM, NR2F2, FAM50A, DSG1, POLE2, FLRT3, FASN, ZW10, LAPTM5,
AKR1A1, HIGD2A, GSTZ1, MMP9, RPL14, LAMC3, HSPB1, PTPRCAP, GPNMB, MAGT1, VPREB3, SLC2A3, TBCB, STAG3, MRPL57, TPI1, LORICRIN, NUTF2, HACL2, GRB14, NAA10, EOLA2, PCLAF, SLC1A1, ARMCX6,
SLC6A8, SLC17A9, STK10, NUPR1, HAUS7, NDUFB7, HSPB8, S1PR4, POLDIP2, CEACAM5, SSR3, ISG20, QRSL1, ALDH1A2, KLK12, NDUFB11, SERPINE2, ATP8B1, AP2S1, EIF4EBP1, KRT13, S100A8, CRLF1, CBFB, DET1

Decreased expression (250):
AKR1C3, CASP10, SIRT3, MFAP5, SELENOP, ZIC1, SNAP25, TNFAIP6, NLGN4X, SLC1A3, BHLHE41, IFITM1, BTG2, CCL8, PSAT1, FZD5, CXCL11, COL15A1, INPP4A, MDFIC, LAPTM4B, PEG10, MARCKS, DEPTOR, DUSP5,
SEPTIN10, LGR5, GRIA2, EREG, SPRY1, CARMIL1, GPRC5B, CPD, CXCL10, SLC7A8, MCTP1, TADA2A, RB1, DAPK1, F13A1, AKR1C1, AGAP1, SPRED2, CHKB, PTPRN2, CAV1, SOX17, IARS2, RNASE1, SORL1,
CLEC5A, MAPKAPK5, GPM6B, SLC39A14, GRB7, RBM47, SEMA3C, MMP10, XIC, KIF13B, TRPS1, ZNF423, EGR1, ZNF395, FOSL2, AKR1C2, DLK1, ST18, NBPF10, ST6GALNAC5, MET, MECOM, SLC30A1, SMARCA1, TNFAIP2,
FABP4, CPE, PLAGL1, PELI1, ZFP36L2, CALB1, FNBP1, PBK, OLR1, ACKR3, VTCN1, COL11A1, H2AC6, RERE, CFB, UAP1, LRIG1, MMP3, MSH2, CTSS, MXRA5, BTBD3, TLR7, MT1M, RIMS3,
ARFGAP3, PLXDC1, GLS, PNMA8A, RSAD2, COL4A5, CCP110, PLXNC1, CXCL5, C5AR1, SH3GL2, CACNA1A, IVNS1ABP, BEX1, PCDH17, PTGER4, RAB23, ADAMTS5, CILP, HNMT, NIBAN1, ABAT, NLRP2, TLR4, DDX21,
MYOF, FUT9, TNFSF10, BNC2, NEUROD1, SCGB2A1, RASA4, RTN2, COL1A2, WT1, IL1R1, MERTK, ZBTB35, ARMCX2, MTX2, CA2, CCL4, TMT1A, CD38, RESF1, CSGALNACT1, GARS1, TLR1, QKI, ESRP1,
CPVL, IRF1, JAM2, ANKRD10, SYT1, TGFBR3, UGP2, MYRF, NECTIN3, RPS6KA5, CPA3, AHCYL1, GNAQ, CLC, SFRP4, TPD52, CEACAM8, TFDP2, URI1, LEFTY1, XCL1, GLUL, STMN2, ELL2, ASRGL1,
UGDH, APOL1, S100A12, NNT, IQCK, HDAC4, MS4A4A, C3AR1, EIF5B, CXCL3, ANXA3, SLC25A13, DKFZP586I1420, CYBB, CADM1, LPAR6, DMXL2, ALB, MMP13, PPM1H, GPC4, YAP1, ERBB4, ADARB1, DHRS9,
MARCHF8, SLC24A3, PDE4DIP, ZNF165, DNAAF5, AHNAK, PTPRZ1, SOX13, CASP1, LITAF, SPON1, FAM117A, MGAT4A, MEX3D, PADI2, COQ8A, SOWAHC, YARS1, GRAMD2B, ADAM10, YES1, ASPH, PIP5K1B, NAMPT, MAP3K8,
RGS16, TAX1BP1, HMGN5, PON2, NANOG, PER3, PBX1, RTN4, BCAT2, BICC1, SLC4A7, FNDC3B, MSR1, GIMAP6, KRT23, AP2A2, NAP1L3, CDR2L, FPR1, XK, HECA, MMD, CLEC2B, DHDDS, DNMT3B

Link: https://ncbi.nlm.nih.gov/gene/3034
